Organism: Homo sapiens
Source: Harmonizome dataset LINCS L1000 CMAP CRISPR Knockout Consensus Signatures
Set type: gene perturbation
Association: gene-gene associations by differential expression of gene A following perturbation of gene B
Measurement: gene expression by L1000 assay

Increased expression (250):
CNPY3, WDR7, SKIC2, MAP7, DEGS1, EEF1A2, SLC1A1, GRB14, RPS4Y1, PLK1, NVL, TFF1, MSLN, CCL19, FBXO11, ARG2, NPTX2, RBPJ, STXBP2, NELL2, RETREG1, TACC2, MUC5B, MAMLD1, HLA-DQA1,
ADO, FASN, ALDH2, CTBP2, BPIFA1, STUB1, ADCY1, DHCR24, BPHL, IPO13, GPC1, H2AZ2, IRS2, WWP2, TGM2, GAS6, CXCL9, CDCA3, ARHGEF10, PTGER3, LEFTY1, HOMER2, ACAT2, SLC19A2, PAEP,
GREM1, MAZ, TOB1, FIS1, MYBL2, RAPSN, MYH10, CLDN1, CHKB, RABEP2, IFRD2, PDE10A, CYFIP2, ERBB3, SNX13, NKX3-1, GNA11, MYH11, NXN, PTP4A2, KANK2, CIRBP, CCL21, ADGRE5, SORBS3,
TCF25, PPP1R7, VPS51, GCHFR, EIF1AY, SHTN1, GNMT, SCNN1A, FAM114A1, MYRF, SLC22A1, TBC1D16, CUX2, KCND3, LTBP4, HNRNPA1, CRLF1, PRDX2, FAM13A, CRYM, PRKCZ, ZBTB18, VARS1, ZCCHC24, GPR17,
FADS1, KDM5D, USP22, PNPLA6, NUDC, ACSL1, PIMREG, SPAG5, ELAC2, ACTN1, ODC1, INTS1, SLC3A1, MLXIP, ATP6V0D1, AMIGO2, ECPAS, CLEC11A, STAT3, L1TD1, INPP5A, PSD3, PKN1, TIMM17B, EIF3B,
ARHGEF4, LONP1, STEAP3, PLLP, CHAF1A, PIAS3, LGR4, MICAL2, TACC3, SORL1, NANS, ASPN, IDH3B, L1CAM, SLCO4A1, FOXM1, COQ8A, ZMIZ2, CRISPLD2, TM7SF2, NUDT1, ANKRD11, ESR1, GNPTAB, TXLNA,
TUFM, SPG7, MUC2, GTSE1, TNS1, ITM2C, FTSJ3, FAM50A, DES, FLOT2, NUAK1, CDC20, COL7A1, HLA-DPA1, VAMP1, SAMD4A, DKFZP586I1420, PYGL, LIN28A, CTPS1, NPEPL1, ARHGEF18, EPHB4, BANK1, LTBP2,
EHMT2, VEGFA, GPRC5C, CALCA, AOC3, PIEZO1, MTFR1, SF3B2, HDLBP, SOX12, POU5F1B, MICAL1, TBCD, INSR, NARF, DPT, POU5F1P3, AGRN, MLPH, CYP39A1, GRHPR, RNF130, MSMB, TLN1, KLC1,
KIAA0513, MGAT4B, EHD3, BAG6, PTPN3, APEH, PA2G4, UGT2B15, NACC2, TTC39A, PLAAT1, HDAC4, TCN1, CXCL1, NOP2, BYSL, PLPP2, IL6, FBXO28, LMNB2, EXOSC7, FA2H, CLGN, KLHDC2, C6,
WDR13, LRP5, C3orf52, PCGF2, VNN1, TTTY15, ARID1A, ZDHHC14, CD79A, CCR2, OGDH, PMF1, PKP4, LDOC1, GPX4, FBXO21, MAP3K5, GMDS, FABP6, ILK, CBX6, HDGF, SH3BGRL3, RFC5, IL11

Decreased expression (249):
IFI27, SERPINB2, IFI44L, RNASE1, LRRC17, GATM, XIC, HOPX, FABP7, KRT5, SSBP2, TM4SF1, FABP5, GJA1, DKK1, IFI44, DNAJA3, IFI6, HPGD, PDGFD, IFIT1, GPM6B, IFIT3, FXYD3, CLEC2B,
S100A9, GBP1, EMP1, SLC16A1, ID4, RHOBTB3, ERAP2, GIMAP6, PEG10, TACSTD2, CFI, MYBPC1, LTF, ADM, BBOX1, PI3, MARCKS, LY96, CSTA, CD69, GABRP, HEY1, MT1E, SPATS2L, KRT14,
AKAP12, TNFSF10, S100A7, NRN1, MAGEA3, NRCAM, EFEMP1, FABP4, KRT6A, PTGER4, SCGB2A2, CD59, CRABP2, CNN3, PITX3, ATF3, DIO2, SPRR1B, TUBB2A, DHRS2, TFPI, LPAR6, AK4, S100A14, KRT23,
MYO1C, FRZB, RTN2, ANK2, S100A8, PSMD10, CEACAM1, OAS2, DRC9, EFNB2, PCLAF, TPD52, ITM2A, FGFBP1, KCNJ2, FZD6, KRT6B, RSAD2, SLC15A2, CADM1, AOC1, CRYAB, VCAM1, KLK5, SRPX2,
TNFSF4, KRT15, TSPAN7, ADAM10, IFIT5, IFITM1, BAMBI, NTRK2, CXCL14, RTP4, PLS3, SCN3A, SCGB1D2, IL13RA2, GIMAP4, ABCA8, ID3, AQP1, RDX, STOM, SPINK2, HILPDA, CRYBG1, CLIC5, TYRP1,
REEP5, SGCE, DLK1, S100P, TMEM14A, MX1, LOX, SLC16A4, SERHL2, APOBEC3G, LAMC1, CX3CR1, FGF1, MME, PLXDC1, HTRA1, LAPTM4B, LAMA4, LPAR1, OLFML2A, CXCL10, LMO2, TCEAL9, DOK5, F2R,
SLC1A3, MCTP1, FMO1, SERPINB5, MEIS2, CD34, PLCB1, GASK1B, PTN, CANX, FKBP1B, KLK8, S100A2, SAT1, CASP1, ANXA1, USP18, RCAN1, CPA3, VTCN1, TSPAN5, AKR1B10, LCP1, NAB1, SCRG1,
HNMT, CRABP1, COLEC12, B2M, C1QA, MAB21L1, NXT2, TGFBR3, SLC35G2, FEM1C, KRT17, DUSP5, MSX1, SLC2A10, NREP, CAV1, ZNF264, DCUN1D4, GPR37, EFHD1, ADAMTS5, NID1, GGH, S100B, KLK10,
TNFAIP6, COL5A2, GPM6A, PLPPR4, S1PR1, SYT11, GUSBP3, STK38L, SLN, GPR65, IL1RN, ZNF652, ALOX5, ZIC1, DPYD, F13A1, FEZ2, PLTP, PXMP4, PTPN7, CEP15, TENT5A, PTHLH, IER5, PLBD1,
DUT, TOX, SPINK5, HS2ST1, FZD1, PADI2, FLI1, COMMD3, EDNRB, FOLR1, CHI3L1, SSX1, RGS1, IFIH1, ANGPT1, SERPINA3, C1QTNF3, DEPP1, PPP1R3C, DCN, ISG20, SELENOF, OLFML3, COL1A2

Gene list: CISD1
CDGSH iron sulfur domain 1. This gene encodes a protein with a CDGSH iron-sulfur domain and has been shown to bind a redox-active [2Fe-2S] cluster. The encoded protein has been localized to the outer membrane of mitochondria and is thought to play a role in regulation of oxidation. Genes encoding similar proteins are located on chromosomes 4 and 17, and a pseudogene of this gene is located on chromosome 2. [provided by RefSeq, Feb 2012] (NCBI Entrez Gene Database, 55847)
Link: https://ncbi.nlm.nih.gov/gene/55847
